Organism: Homo sapiens
Source: Enrichr library LINCS L1000 Chem Pert
Set type: genes differentially expressed after treatment with a drug or compound
Resource: https://clue.io/

Up-regulated or higher (31):
RRAGD, BAX, ETV1, EPHA3, CD9, ARF4, GSTM3, ENPP1, CYBA, GSN, FBLN2, BTG2, CALM1, CALCA, S100B, VGLL4, NDNF, LITAF, JAG1, NQO1, TFF1, ANXA6, BPHL, CRISPLD2, MAP7,
YWHAE, MAGED1, TXNIP, ROBO1, CLGN, GPM6B

Down-regulated or lower (21):
IGL, TACSTD2, RGS2, PLAAT4, HOPX, EFEMP1, IGHM, P3H2, CD200, SMAGP, TFRC, JADE2, TOX, MT1E, WNT5A, RPS4Y1, TFPI2, ARHGAP29, IFITM3, SCGB1D2, GJA1

Gene set: LJP008 A375 24H-(-)-JQ1-10
